Organism: Homo sapiens
Source: Enrichr library Ligand Perturbations from GEO
Set type: genes differentially expressed after treatment with a ligand
Resource: http://www.ncbi.nlm.nih.gov/geo/

Up-regulated or higher (312):
UBE2T, JUND, CNBP, SLC22A5, YTHDF1, KLF4, GCH1, CYCS, RFC4, BRI3BP, SLC3A2, SLC39A6, NME1, DYNLL1, B4GALT1, KRT8, NRIP1, DKC1, ZFYVE21, ODC1, CCT5, SLC25A24, RRM2, PKD1P1, PLEKHH1,
RPL27, RHOD, BAZ1A, SLC7A5, CKS2, ABCE1, TSPYL5, G6PD, POM121C, GREB1, TIMM9, MYB, TUBB4B, EGR1, YWHAG, COX7B, RBM24, AHSA1, ARMCX6, CELSR2, PSMG1, SLIRP, CXCL12, PSMA6, POLE3,
NCOA4, MREG, TPBG, SEPTIN9, TAF9, GAR1, KLK11, UHRF1, MT-CO1, SNHG1, STC2, PRAG1, MRPS23, PKIB, FKBP4, OPN3, RPS18, TPT1, RET, NOLC1, TMEM64, SFXN2, POLR1C, ERH, CKS1B,
CDT1, RAB31, GAS5, SGK3, NCOR2, EEIG1, ATF4, JARID2, CA12, ERRFI1, BOLA2, RBBP8, LOC285812, PUS7, UGCG, CMC2, NHERF1, ANXA2P2, NPY1R, EIF4A1, HSPA8, DBF4, PGAM1, KPNA2, TPD52L1,
XBP1, WDR12, FLNB, GINS1, PDCD10, SLC25A5, POLR2H, AMD1, MAT2A, DOK7, ZNG1A, DCTPP1, CTPS1, ATP5MK, ATAD2, GLA, ENOPH1, HK1, UBA2, NHP2, MCM3, USP31, TUBA1B, TUBB, MRPL36,
MTHFD1, NBPF14, SNRPD2, AP1S1, TMEM97, NOP58, HDDC2, HIF1A, MAGEA6, RPL30, SLC25A32, EIF2S1, ABAT, SNRPB, DDX39A, HAUS1, NT5C3A, KRT19, TMSB4X, HSPB8, ASB13, DDX5, PTDSS1, LYRM1, DNAJC2,
NUDT19, RPL22L1, RBBP7, GLRX2, MCM7, TAX1BP1, MCM2, MANEAL, ZNF703, XPOT, PA2G4, NMRK1, SGPP1, RAPGEFL1, PPIF, PAICS, EGR3, GNPNAT1, SRM, TMEM164, CHSY1, FDFT1, PRXL2A, WDR3, COX6C,
CLIC3, DNAJA3, TIAM1, LOC100505937, PDZK1, CBFA2T3, FZD7, TFAP2C, ZNF185, MLPH, NDUFB9, OTUD6B, MRPL32, HNRNPAB, PCNA, LAPTM4A, NXT1, MAD2L1, PPA1, GINS2, TFF1, STARD10, SLC19A2, CTR9, NMD3,
UNG, SULT2B1, SEH1L, NUP35, SYBU, DHCR7, CEBPB, RRS1, TFF3, LDHA, ARHGEF18, CCT2, RPA3, NAA20, POP7, MAPK6, KAZN, MCM6, NDUFAB1, SFN, SYNE3, PGLYRP2, COA4, CXXC5, FHL2,
ORC6, SLBP, PTP4A2, PRSS23, SLC38A2, OLFM1, TIPARP, COXFA4, CDCA4, SPIN4, ITPK1, KRT18, POLR1G, TOMM6, NPIPB5, FABP5, NAA50, DEGS2, DDX21, RAN, CCND1, PTRH2, PSME2, MCRIP2, GMNN,
SF3B5, SRSF7, SYTL5, FAM216A, LYSMD2, SNRPG, MRPL14, RPP40, COPS9, H2AZ1, NPM1, KPNB1, SNRPF, TPM1, RPS26, GLRX5, IGFBP4, NDUFAF2, CDCA7, PKM, SLC26A2, PODXL, FAU, TST, AREG,
RPL34, RPS3, PGR, TUBA1A, PRDX4, PRDX1, RPS29, CALM1, ITGAE, ETF1, WDR82, THAP12, SIAH2, TMED8, FEN1, RASGRP1, C14orf119, PNP, RTL6, SRSF2, SBDS, RPF2, DYNLT3, TFRC, TCERG1,
BLVRB, ZNF367, PCBP1, NAF1, ATP1B3, RPL26, STARD7, TOMM5, RAB5IF, MICOS10, PITPNB, NOP16

Down-regulated or lower (288):
FAM174A, H3-3B, PPP1CA, PIGP, NAT1, CLN3, MPG, PRPS1, PRKCH, EIF4B, AGR2, ERBB3, ID1, IRF2BPL, SEMA3C, ATOSA, ATRAID, PMPCB, PRKAR1A, RFX5, NEDD8, BTG1, TTC8, CDH3, TMEM263,
UBE4A, NQO1, TOMM7, ACSL3, ATP2B1, LINC00623, VAMP8, RPL8, MYO5C, MT2A, NHSL3, TNFRSF11B, OSBPL9, ZDHHC7, CCDC83, SLC2A10, BCAS3, GPX4, EIF2A, RAB25, SNAPIN, C17orf58, LXN, CLDN3, RPL36A,
PDZD11, HDAC1, DCPH1, LTA4H, PLEKHF2, LGALS8, PAIP2, NFKBIZ, CAPNS1, ATP5PF, SRI, UGDH, GATA3, GTF2IP1, RPL13AP6, LAMB1, MB, MAGED1, TRIP6, STAG2, INPP4B, SERINC1, CEP15, CYP1A1, RND3,
LNCAROD, EIF3H, ITM2B, PMEPA1, CD63, NONO, GSTM3, ADI1, C12orf57, TP53INP1, REEP5, POLR2J, CHMP2A, RETREG3, MOAP1, NPNT, PAPSS1, ZNHIT1, CCNG2, ARPC3, EMC2, RAB9A, SPDEF, HEBP2, UBA5,
BEX3, H2AC6, CD24, TIMP1, SYTL2, BMP7, EIF2AK1, SLC12A2, LOC100505971, S100A10, FUNDC1, RMND1, EEF1B2, TUFT1, NFKBIA, ABRACL, DKK1, MRPL53, RBMS1, DDR1, MGP, DNAJC1, MCCC1, SNHG6, ADGRG6,
KYNU, DAD1, PTPRK, ETFA, TMEM14C, S100A11, RPL4, CLIC1, NDUFV2, CREG1, POLR3GL, RAB13, BASP1, CTDSP2, CCNI, HSBP1, CDIPT, MIR4435-2HG, DDIT4, RASA4, ARL6IP1, RPLP0P6, CCNG1, ITGAV, PNRC1,
ELF5, MYL12A, GNG5, CRIP2, ESRP1, ID2, CETN3, COPB1, RPL29, NME7, EAPP, NDUFA3, KLHDC2, RPL11, PTMAP5, TRIM37, MT1HL1, SLC25A6, ID3, SEM1, ZG16B, VAV3, ARPC1B, ARL4A, DHCR24,
EEF2, PABPC3, S100A16, MAL2, PLXNB2, SRP14, TMEM258, MT-ND3, ACKR3, HBP1, TRIQK, EPCAM, GABARAP, ACAD11, UBE2E3, TMBIM6, TXNIP, H2AC19, RTRAF, VPS72, TRMT112, APEX1, CDKN1B, PMP22, DBI,
NAP1L1, UBP1, ATP1B1, HMCN1, LITAF, CBX1, LAMTOR1, SEC22B, RPL36, MIEN1, CCDC28A, PPT1, FTL, TMEM14A, S100A14, TIMMDC1, ZNF217, HMGN2, PLK2, PSMB4, S100A6, LOC100129361, DSTN, PNPLA8, LRATD2,
COPB2, TOP2B, DSP, SDC4, ERMP1, LYSET, SMIM14, ZFP36L2, DLD, SUMF1, MAGEF1, HILPDA, TXNRD1, LRP11, MANSC1, HSPA1A, HINT2, GPR160, COX7C, TSPAN13, PFDN5, RPS9, SNHG8, GYG1, TATDN1,
TSPYL4, UFC1, NIPSNAP2, EEF1D, MRPL9, SLITRK6, CD164, GABARAPL2, PIK3R3, VAMP7, SLC35A1, TMEM150C, HSPA5, EIF3E, GTF2IRD1, PEX11B, RAB27B, TSC22D1, FTH1, GNB2, MICU2, PPL, SH3BGRL, ZKSCAN1, GPRC5A,
CSDE1, DCTN3, BIK, EPHB4, ORAI3, SCP2, COX7A2, AMIGO2, EFNA1, UNC50, NDUFA12, CRNDE, CREB3L4

Set: 17beta-estradiol_human_MCF-7 cells_GSE5840_ligand:83
Study: GSE5840
